Organism: Homo sapiens
Source: MSigDB 2026.2.Hs, computational perturbation signatures

Members (60):
- ENTPD8 (ectonucleoside triphosphate diphosphohydrolase 8)
- EPCAM (epithelial cell adhesion molecule)
- RAB25 (RAB25, member RAS oncogene family)
- C2orf15 (chromosome 2 open reading frame 15)
- SPNS2 (SPNS lysolipid transporter 2, sphingosine-1-phosphate)
- EPB41L5 (erythrocyte membrane protein band 4.1 like 5)
- CAMSAP3 (calmodulin regulated spectrin associated protein family member 3)
- RHPN1 (rhophilin Rho GTPase binding protein 1)
- BICDL1 (BICD family like cargo adaptor 1)
- CGN (cingulin)
- PRR15L (proline rich 15 like)
- SPTBN2 (spectrin beta, non-erythrocytic 2)
- KCNJ11 (potassium inwardly rectifying channel subfamily J member 11)
- RSPH1 (radial spoke head component 1)
- PRR36 (proline rich 36)
- TPRN (taperin)
- CCDC120 (coiled-coil domain containing 120)
- HID1 (HID1 domain containing)
- TNNT2 (troponin T2, cardiac type)
- SLC29A2 (solute carrier family 29 member 2)
- CXADR (CXADR cell adhesion molecule)
- KCNH2 (potassium voltage-gated channel subfamily H member 2)
- GRID2IP (Grid2 interacting protein)
- TNNI1 (troponin I1, slow skeletal type)
- HOOK1 (hook microtubule tethering protein 1)
- CLDN3 (claudin 3)
- GLB1L2 (galactosidase beta 1 like 2)
- LARGE2 (LARGE xylosyl- and glucuronyltransferase 2)
- TJP3 (tight junction protein 3)
- TBC1D30 (TBC1 domain family member 30)
- TSEN54 (tRNA splicing endonuclease subunit 54)
- DOK7 (docking protein 7)
- MYRFL (myelin regulatory factor like)
- IQANK1 (IQ motif and ankyrin repeat containing 1)
- ST14 (ST14 transmembrane serine protease matriptase)
- PARD6A (par-6 family cell polarity regulator alpha)
- NRARP (NOTCH regulated ankyrin repeat protein)
- CDC42BPG (CDC42 binding protein kinase gamma)
- ICA1 (islet cell autoantigen 1)
- LRRC8B (leucine rich repeat containing 8 VRAC subunit B)
- NEBL (nebulette)
- RALGPS1 (Ral GEF with PH domain and SH3 binding motif 1)
- STRBP (spermatid perinuclear RNA binding protein)
- SLC9A2 (solute carrier family 9 member A2)
- RAB11FIP4 (RAB11 family interacting protein 4)
- WNK2 (WNK lysine deficient protein kinase 2)
- HSD11B2 (hydroxysteroid 11-beta dehydrogenase 2)
- LLGL2 (LLGL scribble cell polarity complex component 2)
- BSPRY (B-box and SPRY domain containing)
- TM7SF2 (transmembrane 7 superfamily member 2)
- CMTM4 (CKLF like MARVEL transmembrane domain containing 4)
- KDF1 (keratinocyte differentiation factor 1)
- MARVELD3 (MARVEL domain containing 3)
- RMND5A (required for meiotic nuclear division 5 homolog A)
- NELFA (negative elongation factor complex member A)
- RAB11FIP1 (RAB11 family interacting protein 1)
- TMEM45B (transmembrane protein 45B)
- IL20RA (interleukin 20 receptor subunit alpha)
- ZNF48 (zinc finger protein 48)
- ZDHHC23 (zDHHC palmitoyltransferase 23)

Gene set: GENES_CORRELATED_WITH_ELL_DEPENDENCY
Genes correlated with the sensitivity to CRISPR knockdown of gene ELL. The procedure to generate this gene set is as follows: we began by generating a CRISPR sensitivity vector using the negative relative cell viability readouts from the DepMap CRISPR screen (release 25Q3, Broad Institute) for gene ELL. We aligned this dependency data with DepMap global mRNA expression data (CCLE mRNA, release 25Q3), retaining only the 1,106 cell lines present in both datasets. The overlapping samples were randomly partitioned into a Training Set (66%) and a Test Set (34%). Using an information-theoretic association metric, we quantified the association between the CRISPR dependency target and the mRNA expression of every gene in the training set. This process ranked genes based on how closely their expression aligned with the specific gene ELL CRISPR dependency. Subsequently, we performed a gene set optimization procedure. Using varying numbers of the top-ranked genes we constructed candidate gene signatures. We then computed the association of their ssGSEA-derived enrichment scores against the CRISPR target, and identified the gene set size that maximized the association score in the training data. This procedure defined the final genetic perturbation-based gene set for gene ELL. Finally, we validated the gene set against the target in the test set to ensure it exceeded a minimum association threshold (0.20).
